Gene set: MRPL32
Organism: Homo sapiens
Source: Harmonizome dataset CM4AI KOLF21J CRISPRi Gene Perturbation Atlas
Set type: gene perturbation
Association: gene-gene perturbation associations by differential expression of gene A following perturbation of gene B
Measurement: gene expression by RNA-seq
mitochondrial ribosomal protein L32. Mammalian mitochondrial ribosomal proteins are encoded by nuclear genes and help in protein synthesis within the mitochondrion. Mitochondrial ribosomes (mitoribosomes) consist of a small 28S subunit and a large 39S subunit. They have an estimated 75% protein to rRNA composition compared to prokaryotic ribosomes, where this ratio is reversed. Another difference between mammalian mitoribosomes and prokaryotic ribosomes is that the latter contain a 5S rRNA. Among different species, the proteins comprising the mitoribosome differ greatly in sequence, and sometimes in biochemical properties, which prevents easy recognition by sequence homology. This gene encodes a 39S subunit protein that belongs to the L32 ribosomal protein family. A pseudogene corresponding to this gene is found on chromosome Xp. [provided by RefSeq, Jul 2008] (NCBI Entrez Gene Database, 64983)

Increased expression (322):
C15orf62, ALG10B, RBM46, LURAP1L, ZFP57, RASL11A, CLDN14, USP54, TNR, CFAP47, PCDHB9, DLK1, SOAT1, SPATA22, WNT9B, RUMY3, KCNH4, ACSL5, PRAP1, ENTHD1, TUBA4B, MYO7A, FNDC9, PLPP4, UPK3B,
GMNC, SEC14L4, SLC17A6, CMTM2, SLC25A34, PLXNA2, CCDC170, HMX1, ZNF324, FER1L6, UNC13C, RASL10A, WNT3A, NDST4, IGFL3, SOX10, GOT1L1, NIPSNAP3B, SLC6A1, SPINK6, HCRTR1, FGL2, PARP3, CRB1, SLC46A3,
PCDHB7, CCL5, C19orf67, LMO1, NLRP10, LRRC10B, ARRDC4, THEMIS, KCNE1, CD68, MROH6, LGI1, NPIPA2, CRYGN, CPLX3, ATP1A4, AIPL1, LDHC, C9orf152, TDRD6, HBA1, KCNJ1, DSG4, STOML1, PTH2,
PAX7, HSD3B1, SSTR5, DIRAS2, TNFSF13, MFAP5, SIRT2, KCNRG, ANKRD34A, ITIH4, THSD8, GNGT2, SPATS1, YPEL4, YIPF7, AVPR1B, TAS2R60, GPR35, ZG16, CEP164, DNAAF1, FIMP1, FMO3, SLC2A5, PHF24,
H2BC1, PNMA8B, ANKRD42-DT, SPMIP3, PRRT1B, LOC124903372, CFAP97D2, H4C12, STPG3, TMEM225B, DNAAF6, KASH5, MATCAP2, NIBAN3, CCDC9B, RSPH4A, GIPR, C1QTNF8, TMEM233, CALCA, GOLGA6L4, CD48, AMBP, BIK, ZBTB16,
ACTL10, GRXCR1, P2RY6, SIX2, RNF17, S100P, ATP2B3, MPPED1, ANO3, TMPRSS7, ASB5, MYL10, SPATA25, GPR37L1, ABO, RNF183, FAM107A, GDF6, GPR85, FRK, DDTL, SLC6A18, LPAR5, SMKR1, C18orf63,
THTPA, CYP2C18, KLF2, JSRP1, CAMK2A, SCT, F2RL3, SPINK9, SH2D4B, TAF7L, FIBIN, ABCG8, ITGBL1, ACOX2, ZXDA, ALOX15B, ALOX5AP, ANKRD33, PTGDS, KIF4B, PRSS55, PLA2G4D, KRT15, CASS4, FOXP2,
PCDHGB2, NACA2, C22orf42, VWA3A, CSF1R, LGALS12, SIPA1L2, ERVV-2, ERVV-1, SERPINB8, KCNA5, PCDHAC2, HPGDS, MEPE, LRRN4, MB, CHMP3, CLEC4A, LHX5, CTSS, TEKT1, KLK14, KLK11, CATIP, PRPH,
SPATA9, PRR35, ITGB7, ARL13A, CRYBA4, ANKRD53, PRSS33, PLAC1, ART1, TMEM88, PRSS21, CD86, LY6G5C, TMPRSS13, PSD2, NR2F2, MSANTD1, ADAM29, ICAM5, DKK2, ANGPTL3, ICAM1, MMP12, IL33, CHRDL2,
DNAH1, RTP1, PRDM8, SUN3, ZNF768, CARD9, CYP4Z1, NUTM2F, ARSH, PSORS1C1, SPAG8, SLC22A7, FGF3, FGF9, RNF224, RERGL, CFAP410, RNASEL, SLA2, USP13, PCDHGA1, WDR5B, CCDC88B, P2RY12, SSX2IP,
ZNF700, UBA5, PITPNM2, SCN9A, CARF, GEMIN4, USP53, MKS1, GALNT11, ADNP2, IDS, PLEKHA3, SLC2A4RG, CORO1C, PPARD, TLR7, LINC02798, C2orf68, GLB1L, ADAMTSL2, DNAJC16, MBIP, NUP43, TCEAL7, TUBG2,
MASTL, ELL2, ELL, SOX8, NES, SRA1, MAN2A1, B3GALT5, PEX39, KRIT1, MOSPD3, UNC13B, PTCD2, MAGI2, SGPL1, DPP3, CCDC186, POLR1H, SLC35F6, NKD1, CGAS, PHF6, PTPN9, ALG5, HUWE1,
EIF4H, RIOK2, IL7, USP51, HS3ST2, NKAPD1, PLA2G3, ACTR2, CCDC22, SULT1A3, ERMARD, NLRC4, CSPG4, PUM2, TMEM134, MT1G, PHF2, ATP8A2, HACD3, UBE3C, VCAN, TMED8

Decreased expression (144):
ZNF554 PRKG2 SPON2 ARHGAP9 LRRC61 GPSM1 ADGRA2 CXCR5 VCX AKAP3 UPB1 DRICH1 MRPL32 APOL6 LGALS9 MGAT5 CXCL16 GPER1 PPEF1 CEP170B SLC19A3 DCDC2B FBXO40 KLK8 C6orf118
H4C6 IL4I1 KCNMB1 IL17RC PLK5 CFAP141 PPP4R3B TMEM82 ELMO3 MAFA C2orf80 NKIRAS1 CASZ1 IGHMBP2 BEND6 TBXAS1 MRPS23 METTL1 CEMIP2 UBB FBP2 LEMD3 NMNAT3 RBP7 RARB
CHD9 ENPP2 ZNF792 ERICH5 HFE SH2B1 PRDX4 C4orf46 HDHD2 GATD1 H1-2 CDKN1B ZNF286A DRG2 INPP5J CALCRL NEXN PVALB ALDH1B1 NOP10 PNPLA5 ITSN2 OSBPL8 BBX SCAF8
DOC2A MORN3 CHP1 INTS1 SDC3 PTPN21 CCDC80 PSMA6 ZNHIT1 NAT14 TMC4 ZNF513 UBE2G2 ZMIZ2 HADHB SQSTM1 HSP90B1 MED11 LSR ZNF133 GPM6A ZNF573 INPP5K HERC1 MORC2
RUVBL2 MRPL33 PRXL2C ANG CCDC92B PEDS1 TRIM28 NUP155 SRCAP XYLB MAP3K2 DNM2 ABL1 PSMG4 ESRP1 DSP ATAD3B TACC3 PLPP7 PRPF38B RIMS3 IARS2 TBC1D8B RGS10 STAM
ADGRA3 PRPF19 DTWD2 FCHO1 CUZD1 ARMCX4 STXBP3 PGGHG CISD1 PLXNA4 ETFRF1 MYO1F BMAL2 FLYWCH1 NEDD9 ABCC10 NUCLEOLIN MYG1 PDIA3
